Organism: Homo sapiens
Source: Enrichr library L1000 Kinase and GPCR Perturbations
Set type: genes differentially expressed after knockdown, knockout, mutation or overexpression of the named gene
Resource: https://clue.io/

Up-regulated or higher (300):
GFOD1 PRKN ARHGEF2 CYP2C8 SLC25A3 BAG5 CNTN5 CHRNA2 PLG GC PRKAB2 MTRF1L ARL6IP4 TRPM3 MORC1 GPR173 REPS1 GM2A ADTRP OR5I1 ZBTB44 ACTR3B HSPG2 LYVE1 MAPK9
SYCE1L CDADC1 SQOR RBM19 PABPN1 B3GALT1 CATR1 ZNF302 CLUL1 CC2D2B SNX13 BPTF LRP2BP HCG4 SCAPER TPT1 TTYH1 CHIA SKIL ATP1B4 PSMC2 SLC25A30 FLJ11292 AFDN ZBTB40
COXFA4L2 LRRC20 CREB5 FASTKD4 LY6G6E AKR1C4 TIMM8B IFT54 USP29 ZFP2 MTMR9 NEU3 ZNF362 LSM4 ALPK1 HRC DCAF1 TEK ENPP1 G6PC2 COL4A3 SNX29 VN1R1 EXO5 BCL2L13
EOLA1 CCDC121 WRAP53 LCMT2 CIITA LIPF DDX49 COPS2 RYR3 HFE TMEM212 ICAM3 EPM2AIP1 CCSER2 CHAT MFAP1 KCNJ5 LUC7L RALYL MTRF1 ADGRE3 IDH3G CYSLTR1 CHST4 CCDC90B
FIS1 RAD52 OTUD4 WASHC3 MBTD1 KLHL35 NR2E3 ODAD2 CORT PARK7 KCNMB2 FSHR GLYAT DDX42 BEST1 NDUFB5 EPB41L5 IFNA10 TSC22D3 LIMK2 ALX3 GP2 OR1D2 RYR2 NUDT1
LOC92249 SULT2A1 LOC145678 ADAM18 PROZ NGDN PCDHGB5 HMGN1 ATPAF2 INSL6 LATS1 VIPAS39 PRKAA2 POU2F1 GLRA3 PRPH2 BTBD18 ZNF354A CEBPD H2AC4 NUBP2 KXD1 SELE GJA9 ATP6V1G1
MAP7 TMEM87A CYFIP1 OXLD1 EMX1 TBC1D2B KDSR LOC100130331 SCAMP5 CYBC1 SAV1 ABHD6 KLF12 GPATCH8 LOC100127972 SLCO1A2 NFS1 TGDS GJB4 GLO1 FGD1 SLC13A1 MYEF2 CYLC1 SCN1A
CHD2 LOC100093698 HEMK1 MTNR1A MACF1 DHX58 DDR1-DT FAM153A ADCY6 PRO2964 RTP4 UBE2O RHPN1-AS1 SERPINC1 MAGEA8 ADH1A MAPKBP1 ST8SIA1 FASN PDPR MCCC2 DESI1 LOC100505870 ZKSCAN1 TACO1
HRH4 OR1E1 ZNF8 PCID2 HMGCL ADAMTS6 POLR2J4 NCR2 ZNF136 BTC TNNI3 SPART PCDHB11 LOC257152 NOP10 PLA2G7 KCNJ8 CASS4 OGFOD1 EIF2B2 KIAA1654 GP6 PNISR EOLA2 PAM
DEPTOR USP22 H2AC16 SIKE1 GDF10 ALX1 ZNF355P SLC5A7 OR51E2 SLC22A14 RACK1 SLC2A2 ZMYM2 EDA OR2S2 FAM120C JHY WNK1 SNRNP25 CHRDL1 MED12 HTR1B EVL MFN1 TFDP3
PF4V1 NHP2 XIAP CLIC5 ADH6 CEP290 DIAPH2-AS1 FAM30A LOC100505960 CCR2 C2orf42 ESD LRIT1 IL17A APOO C5AR2 SHBG PPBPP2 RPA4 NDUFAF3 GCNT4 IL2 ADAM12 ASH1L ITGAE
ANKRD36BP2 DOP1A C9ORF38 MDM2 SLC45A2 PPID CCDC28A SMIM8 MC2R SPANXC RAB11FIP3 EXOSC4 ISCA1 TNC COQ8B ADAM5 POLR2B APOC3 SETBP1 CYRIB VAV3 MRPS30 MAU2 DIPK2B FAABTP

Down-regulated or lower (300):
ELK1, SPHK2, ERBB3, ADAMTSL2, CIZ1, ATP2C1, APPBP2, TOX4, NOVA2, PTCH2, TRD, AOC2, KDM3B, KDM8, CRTAP, LMNA, EIF4G3, LRRFIP2, ZNHIT6, PRMT8, KIAA1661, IKBKB, VENTXP1, RANBP2, DAPK3,
PABPC1, PCDHA10, ACADS, ISG20L2, ZNF804A, PKNOX1, ABCA7, TRBV10-2, SOX30, ECH1, ID2B, NPAS3, SI, CPLANE2, TECTA, GPR3, DENND4B, GPATCH3, DGKE, LOC100129648, SLC9A1, GFRA3, UNC119, FNDC11, CTDP1,
KLHDC8A, TM9SF4, EIF5, POMC, YY1AP1, USP19, ATXN7L1, H2BC17, SLC13A2, DLK2, CTNNAL1, ITGB5, BSCL2, PAK2, IL23A, SP2, TMF1, ANKZF1, APC2, SYNC, CACNB3, ZFR2, PIAS4, POU3F1, CHD8,
LBR, PNMT, DEPDC5, SLTM, TP53TG5, ZNF331, CNN2, ASIC2, SPRED2, CDH10, C14ORF56, HOXC13, MDN1, COG4, SLC6A6, RIOX2, ZNF639, ATF2, TMEM109, ASCC3, NAGPA, TRMT5, PI4KB, BUB1, UCN,
SPOUT1, ABHD5, FGF23, SLC12A9, UBXN4, H2AX, PSPN, WNT1, GTF3C4, DPY19L1P1, SEMA6B, CDK11A, CLASP2, NFKB2, HKDC1, NIPAL3, SURF2, SGSH, NELFB, NME6, C2orf72, EZH2, MAPT, APOE, ATXN1,
AP4S1, SS18L1, KCNC4, NEU2, HIF1AN, FOSL1, SAP30L-AS1, NCF1C, CKAP5, NCR3, PSMD1, STK25, PPFIBP2, KRTAP5-8, ANKRD34C, PHAF1, ADAMTS8, ICMT, ANKRD26, INPP5J, GBF1, HLA-DMA, FCN2, HS2ST1, WDR43,
SLC35D2, SNF8, AGFG2, RCC1, COPS8, PFDN6, KHDRBS1, GRM7, TSPAN9, NOSIP, CNOT9, GFRA2, QRICH1, ARHGAP1, LINC00588, WDR62, RAB7A, FES, HGF, RFC2, ESM1, SKP1, FCAR, AQP6, ARSF,
FOXD2, BIN2, KBTBD4, GID8, FAM163A, SULT4A1, CDKL5, UBR4, JAK3, SLC16A4, N4BP3, CLBA1, FOXD3, CAND1, CSK, PRPF38B, MAST2, GRIN2B, TADA2A, HDAC6, OSBPL7, OR3A2, KRT19P2, FARP2, NUCKS1,
MTCH2, PFKFB4, ARR3, CDH22, KLF17P1, TPSD1, TARDBP, EIF2B4, PAK1, SYT1, ELAVL2, BCAT2, NLGN3, EPHB4, PBRM1, INSL3, MSX1, KRT35, ACIN1, GHSR, MRPL58, CADM3, LOC100130741, DUS2, TCEAL2,
RAD23B, GMPPA, CST4, MC1R, ACTN3, SNRNP40, MYCNOS, NTSR1, KIFC3, C22orf46P, SAFB, KRT83, AGAP2, ARFIP1, H1-1, AIRE, COPS7B, CDK4, TATDN2, KANK3, RANBP3, ZNF675, PGP, SHANK2, RBM12,
TIMP4, SSR3, ASIC4, PPP6R3, CLPP, ACVR2A, LINC01711, GORASP1, SETD1A, CDK6, LPA, STAT5B, MFAP3, PRKCD, PXN, RAB30, ABCB9, USP7, MAN2B2, SCAMP4, SNTB2, ZFP37, AGTPBP1, UNC93B1, DCAF15,
KCMF1, HSPA8, ERP29, CNR1, S1PR2, PDSS2, MUM1, SSX5, RCC1L, CTCF, KLK15, EPHB2, TSSK1B, LIMK1, LINC01558, ZNF335, TSN, DLX6, SOAT2, NCKAP1, DPAGT1, CDK3, BRD3OS, INPP1, MLLT11

Set: PIM3 knockdown 96h MCF7
